# DENND10

Organism: Homo sapiens
Source: CM4AI KOLF21J CRISPRi Gene Perturbation Atlas, Harmonizome

Up-regulated genes (219):
SHISA7 MIA FAM186A APOL3 TRIM15 MS4A4E OTP C20orf204 MON1B LOC124900192 ACBD6 FOXQ1 NRN1 KCNA5 FBXO39 NIPAL4 LMX1B F13B DNAH14 CCDC13 S100A5 DLK1 BPIFB4 MTMR4 COX15
CEP295NL GPR151 UNC5A RBP4 CA3 GPAT2 DPH7 OPRL1 GPR149 NUDT18 CATSPER3 ADAM20 DENND1C ZNF121 ECD KDF1 OR4N2 HTR3E CPED1 SPINT4 BEND7 CLDN16 NPIPB12 BCAT1 NPIPA8
C9 CLCF1 HDAC4 UGCG MATCAP2 SIX3 KLHL1 STRIT1 CXCR4 MTUS2 AKR7L CNPY4 PPEF2 PSMD3 CD79B UBE2D1 LCN12 KRT3 CD5 IGFL3 AMDHD2 GNAT3 MRPS31 ADAP2 DALRD3
CDC73 VHLL ASGR2 ADAMTSL4 CYP2E1 DDC GAS6 CLDN5 MUC22 LONRF3 NHERF4 CYSLTR1 DOK5 FMOD AK8 SLC39A5 HLF BHLHE40 PLA2G2A QTRT1 SH2D3A KCNU1 HNF1B HTR2A ASB15
ISLR2 KIAA1755 CCDC89 ZMYND15 OR52I2 RPL26 LRRC43 GUCY1A1 CCDC154 CTAGE9 CLEC20A F10 DGUOK SLC22A11 HHIPL2 SQOR CCDC17 LRRC31 OR10AG1 OOSP1 KMO SULT2A1 FGL1 MYO1A GRIK2
GOLGA6B OR4M2 BLNK BTNL9 GNLY TEX29 ZNF766 SLC25A45 SLC22A6 TMPRSS4 H1-4 SOCS3 EMCN CHMP2A NYX FADS6 PHB2 DEFB109B CLDN2 BANF1 SPMAP2 SERPINA11 PRSS21 DMRT1 METTL6
TBXT TEX48 ANKRD20A1 CTAGE1 PF4V1 TRIM10 SLC4A1 GADL1 NUTM2B PADI4 KLHL33 DLG1 OVOL1 DEFB134 GPR26 TAFA1 TNR TMPRSS6 NUPR1 PIWIL3 UPK3BL2 NEURL3 GCSAM MEPE EPHB1
ASIC4 GIPC1 THEMIS DIRAS2 PIN1 SSTR5 TSPAN16 LRRC38 TBPL2 C1orf53 TG PRSS33 PCDHB10 LYVE1 NALF2 AKR1B10 WFDC9 CMBL FAM153A SLC22A25 SPACDR ZNF813 CLDN34 SULT2B1 UTS2
IL1R2 ITIH6 PVRIG PCP4L1 GLT6D1 ACVR1C LRP8 CFAP74 GMPPB DNAAF6 ADAD2 TAS2R19 FRG2C KCNT1 POTEI SEM1 SLC5A1 CXCL1 DLGAP1
